Organism: Homo sapiens
Source: Enrichr library LINCS L1000 Chem Pert
Set type: genes differentially expressed after treatment with a drug or compound
Resource: https://clue.io/

Up-regulated or higher (57):
EP300, RPAP1, MELK, ALDOB, CD81, HSP90B1, NREP, KCND3, BNC2, ALDH3A1, PTK2B, B3GALT1, ANXA2P1, DICER1, TMEM258, ZNF586, KDR, GRM1, CLN3, METTL4, CDH15, EP400, ASAP2, ANKRA2, EIF6,
ZZEF1, KAT7, AMT, AMZ2, APBB2, USP14, LYRM1, CASKIN2, GMPPA, LOXL1, EIF2B3, SH3BP5, PRPF18, ERLIN1, IGHM, DTL, AKAP9, ARPC4, SYNGR3, KDM3A, RENBP, HSPH1, ANKRD12, NOC2L, BATF,
CDHR1, RITA1, ERGIC3, LOC100170939, PRY, BSPRY, ABCA1

Down-regulated or lower (12):
CTSE BCL6 DOCK9 CCNC CYP39A1 ZNF287 TNFRSF4 LSM14A CCDC40 TRIM13 GRM5 CPNE3

Gene list: CPC006 MCF7 6H-peitc-10.0
